# Decreased resistance to drug in CH12F3, SN-38 10 nM

Organism: Mus musculus
Source: BioGRID ORCS
Library: CRISPRn targeted mouse library (Liu, 2020) (CRISPRn, knockout, Cas9)
Format: Pool, negative selection
Genes scored: 566
Analysis: MaGeCK
Hit criterion: Score.1 (p-Value) < 0.05 AND Score.2 (FDR) < 0.05
Study: Liu X (2020), PMID 32355287

The authors combined chemical screens using 36 DNA-damaging compounds with targeted CRISPR knockout screens focused on 414 DNA repair genes in the mouse CH12F3 lymphoma cell line.

Hits (60):
- Polg2 (polymerase (DNA directed), gamma 2, accessory subunit): p-Value 4.96e-06
- Fancb (Fanconi anemia, complementation group B): p-Value 4.96e-06
- Pcna (proliferating cell nuclear antigen): p-Value 4.96e-06
- Esco2 (establishment of sister chromatid cohesion N-acetyltransferase 2): p-Value 4.96e-06
- Fanca (Fanconi anemia, complementation group A): p-Value 4.96e-06
- Parp1 (poly (ADP-ribose) polymerase family, member 1): p-Value 1.49e-05
- Recql5 (RecQ protein-like 5): p-Value 2.48e-05
- Mcm9 (minichromosome maintenance 9 homologous recombination repair factor): p-Value 3.47e-05
- Fancc (Fanconi anemia, complementation group C): p-Value 3.47e-05
- Rnaseh2a (ribonuclease H2, large subunit): p-Value 3.47e-05
- Faap100 (Fanconi anemia core complex associated protein 100): p-Value 3.47e-05
- Nsmce1 (NSE1 homolog, SMC5-SMC6 complex component): p-Value 4.47e-05
- Tdp1 (tyrosyl-DNA phosphodiesterase 1): p-Value 5.46e-05
- Fanci (Fanconi anemia, complementation group I): p-Value 8.44e-05
- Rnf168 (ring finger protein 168): p-Value 8.44e-05
- Fancl (Fanconi anemia, complementation group L): p-Value 8.44e-05
- Ube2t (ubiquitin-conjugating enzyme E2T): p-Value 8.44e-05
- Pole2 (polymerase (DNA directed), epsilon 2 (p59 subunit)): p-Value 8.44e-05
- Mcm8 (minichromosome maintenance 8 homologous recombination repair factor): p-Value 0.000114
- Trim28 (tripartite motif-containing 28): p-Value 0.000144
- Smarca5 (SNF2 related chromatin remodeling ATPase 5): p-Value 0.000253
- Eme1 (essential meiotic structure-specific endonuclease 1): p-Value 0.000283
- Rbbp8 (retinoblastoma binding protein 8, endonuclease): p-Value 0.000372
- Swi5 (SWI5 recombination repair homolog (yeast)): p-Value 0.000382
- Rad54l (RAD54 like (S. cerevisiae)): p-Value 0.000412
- Mus81 (MUS81 structure-specific endonuclease subunit): p-Value 0.000412
- Actl6a (actin-like 6A): p-Value 0.000462
- Palb2 (partner and localizer of BRCA2): p-Value 0.000561
- Vcp (valosin containing protein): p-Value 0.00063
- Brca1 (breast cancer 1, early onset): p-Value 0.00064
- Exo1 (exonuclease 1): p-Value 0.00065
- Fancg (Fanconi anemia, complementation group G): p-Value 0.00065
- LTO1 (ABCE maturation factor): p-Value 0.00072
- Usp7 (ubiquitin specific peptidase 7): p-Value 0.000869
- Mlh1 (mutL homolog 1): p-Value 0.00119
- Supt6 (SPT6, histone chaperone and transcription elongation factor): p-Value 0.0012
- Cenps (centromere protein S): p-Value 0.00135
- Brcc3 (BRCA1/BRCA2-containing complex, subunit 3): p-Value 0.00148
- Fancm (Fanconi anemia, complementation group M): p-Value 0.00161
- Mms22l (MMS22-like, DNA repair protein): p-Value 0.00179
- Hspd1 (heat shock protein 1 (chaperonin)): p-Value 0.00179
- Lars1 (leucyl-tRNA synthetase 1): p-Value 0.0018
- Gins4 (GINS complex subunit 4): p-Value 0.0018
- Rpa2 (replication protein A2): p-Value 0.00191
- Pnkp (polynucleotide kinase 3'- phosphatase): p-Value 0.00213
- Fancf (Fanconi anemia, complementation group F): p-Value 0.00258
- Nsmce3 (NSE3 homolog, SMC5-SMC6 complex component): p-Value 0.00262
- Smc1a (structural maintenance of chromosomes 1A): p-Value 0.00295
- Atm (ataxia telangiectasia mutated): p-Value 0.00322
- Cpsf1 (cleavage and polyadenylation specific factor 1): p-Value 0.00329
- Faap24 (Fanconi anemia core complex associated protein 24): p-Value 0.00346
- Babam1 (BRISC and BRCA1 A complex member 1): p-Value 0.00356
- Rad51ap1 (RAD51 associated protein 1): p-Value 0.00385
- Dtl (denticleless E3 ubiquitin protein ligase): p-Value 0.00418
- Ticrr (TOPBP1-interacting checkpoint and replication regulator): p-Value 0.00442
- Xrcc6 (X-ray repair cross complementing 6): p-Value 0.00449
- Ppp4r2 (protein phosphatase 4, regulatory subunit 2): p-Value 0.00462
- Ppp4c (protein phosphatase 4, catalytic subunit): p-Value 0.00494
- Fancd2 (Fanconi anemia, complementation group D2): p-Value 0.00521
- Exosc6 (exosome component 6): p-Value 0.00527

Cells: CH12F3 (Lymphoma Cell Line)
Setup: Drug Exposure, 12 Days, SN-38 10 nM
Phenotype: response to chemicals
